# BC-37-HI51_10uM

Organism: Homo sapiens
Source: Harmonizome dataset NIBR DRUG-seq U2OS MoA Box Gene Expression Profiles
Set type: drug perturbation
Association: gene-drug perturbation associations by differential expression of gene following drug perturbation
Measurement: gene expression by RNA-seq

Dose=10uM, Adenosine antagonist-1, Adenosine A2B Antagonists;Adenosine A3 Antagonists targeting ADORA2B, ADORA3 (Novartis, 10291948)

Increased expression (2):
LGALS3BP, MDK

Decreased expression (1):
ARG2

Link: https://pubchem.ncbi.nlm.nih.gov/compound/10291948
